# CACNA1D knockdown 96h HT29

Organism: Homo sapiens
Source: Enrichr library L1000 Kinase and GPCR Perturbations
Set type: genes differentially expressed after knockdown, knockout, mutation or overexpression of the named gene
Resource: https://clue.io/

Up-regulated or higher (300):
FUBP3 RRP8 LAMB2 UPF2 NYX EGOT TMED9 SLC39A6 GNAT3 USP47 MOCS1 MED27 CDKL2 PSMD11 KIR3DL3 GNB1L SUSD5 KDM8 SNAPC4 C3orf36 HLA-DOB EXTL1 TWNK HECTD3 GRAMD1C
STAM2 KLF15 DCLK2 ASAP3 ING4 RORA WHR1 SLC6A5 DPP8 CCL16 KIFC3 GJA8 SCRG1 SPART CD300C SPR ZSCAN9 CD58 CLK2 S1PR2 ANKRD7 ZNRF4 CORIN CCDC30 IFT56
TIMM22 SLC67A2 KCNH4 ARR3 ZNF3 SMCP TCF20 BTNL3 FGF22 TREH INPPL1 RPA2 MT1HL1 DENND4B DLEC1 UBXN6 IL33R EXTL2 HTRA2 FGF21 TCOF1 GPR17 CACTIN SLC6A13 TRIT1
SNIP1 OLAH SULT1A1 ACTR5 KCNG2 CHRD NEIL1 P3H1 HEXA TAF4 SCUBE3 KHK RPGR FLJ20712 FTSJ1 NUP155 GBX2 XKR8 PPID NEUROG3 MTMR10 YIF1B HMGN4 CCDC33 UPB1
SLC10A1 AFM ATF5 EEF1G SEMA3D NIPAL2 GFOD1 MCOLN3 ANKS1A RNF19B PRPF3 LOC145678 FETUB DNMBP CSNK2A1 MGAT5 RGS16 UNC45A SERPINA4 GBA3 ATXN3 STAU1 CAPN6 PHACTR4 PCSK2
GSTZ1 SHARPIN CCDC25 ADRA2B NDUFA7 OSBPL2 SPMAP2 ACAD10 ABHD18 LENEP FTCD S100A8 NPAS2 UNC13A KDM4B MCOLN1 LTB4R2 POLR3E IL3 BLK RNGTT ALPG PPFIBP2 BCAM PHF24
PGAM1 KRT16 CYBC1 CRYBG2 MYO1C ACTMAP MEPE SMYD5 CARD9 LDHC CNNM4 SCAND2P MOB3B TTLL12 PFAS ZZEF1 MYCL CFAP74 LZTS1 HARS2 GAN SEMA4C TEAD4 NMI MT1G
DEF8 AHSA1 RPS16 AGAP2 PDE1B VPS11 NOP56 DYNLT3 RHOBTB2 PDE3A SP110 EXOSC5 MARCHF3 SATB2 BAIAP2 BRD4 KRT9 MASP1 EPN3 TEDAR SOX14 RHBDD3 ABI2 ASB1 PRR14
VPS37B TNP1 BTG4 GRIP1 JAG1 BFSP1 EBNA1BP2 KLK14 TAPBP TNKS2 SCAPER PGK2 TAF1C PBX2 LRTM1 ENO1 MAP2 KRT38 CAB39L MFGE8 TEX10 KCNAB3 STK3 HNRNPH3 GAPDH
CNPY3 USP46 IRS4 APOBEC3B L2HGDH S100A7 ITGB3BP CACNA1I OCLM COPE ZSWIM1 CFAP45 CUL5 PRSS12 RPS2 NUDT13 ORM1 SYT12 HAUS2 REX1BD IL15 GPR68 PABPC1 GTF2F1 CHRNE
KLRK1 OSGEP IL5RA MCFD2 THUMPD2 REXO4 FYN C8B IFT20 MADD ADGRG1 SNX2 GALR3 CHRNA9 PPARD WDR55 GABRB2 RRH DAB1 CCN1 JMJD1C TPT1P8 CACNB4 MAP2K5 GAD1
ALOX12B RNF8 CARD14 PRM2 IGHG1 CELSR3 LTA RBMXL2 C6orf15 GGPS1 DGCR2 GPR20 GOLIM4 RAPGEF2 RPS15 HTR3B FOXD2 THRA ARL3 POU6F2 HNRNPUL2 IFIH1 RAB3GAP1 ZFHX2 TCN2

Down-regulated or lower (300):
EIF4G2, AVL9, MAFK, SPATA31C2, ALPL, LHCGR, AVPR1B, DIABLO, GGT5, WTAP, UBA2, MAT2A, SLC7A10, BLOC1S1, TMEM9B, PRO2012, ENG, GPR27, PCLO, PRODH2, USP49, ATP5PF, TRAPPC4, MKRN3, BACE1,
DKK2, MEG3, ARHGAP45, MYL12A, YLPM1, GABRA6, POLR2I, NALF2, F2RL3, NDFIP1, SLC25A16, NRXN1, MPP3, DGKQ, BUB1, TM2D1, SLC9A5, CPEB3, HGH1, LY6G6D, ZBED4, RNPEPL1, POLR2L, PRDM12, DDX3X,
RPS20, CDH17, STRAP, SMIM2, ANKRD36BP2, PAOX, ABCA7, CRCP, TINF2, MAGEB4, IRAK1, EP400, SSPN, HEPH, PCDHA5, GRIN2B, GLIPR1, ZFP37, GTSE1, BAG4, PAX1, VPS4B, SMYD2, MAP3K12, KLHL1,
GPSM3, PCDHB1, COXFA4, ABHD10, KRTAP5-9, SLC38A12, C8A, FGF7, ACSL3, B4GALT6, RGS3, MAST4, SOAT2, TMOD3, KSR1, ZNF587, MUC3A, ZW10, IFNA17, CDHR2, EPS8L3, RUNX2, RFPL1S, HCFC1, ADCY6,
LAPTM4A, PRCP, PPARA, CRYBB2P1, NEMP1, ELK4, GTF2IRD1, LOC100130741, KCNK10, ANKEF1, SPACA1, HADH, ANKRD34C, ADCY1, ITPR2, PPCS, TAF9, PPP2CB, NUP160, HIGD1B, PIN4, LMF1, PLEC, ATP7A, RUFY3,
COPS7B, VSX1, TRIP13, HIPK3, ZXDB, SCAMP1, USP13, SLC2A4, HPGD, BABAM1, ADRM1, IQCH, SPTBN1, YIPF5, MMP24, TUBG2, CD209, PSME3, ALDOAP2, SRR, CD3G, PDGFB, PRPSAP1, ZNF273, FAM131B,
AP2B1, DLG3, RRN3, APBB1, MBTPS2, DUSP26, GNAI2, ELP5, NAV3, ZNF287, ERC2-IT1, MDM2, SLC12A4, MAST2, SH3YL1, A1CF, CRYGC, JAK3, NEDD4L, YAF2, ABO, GNAI3, CCNB1, RAP2B, TBX2,
GRIN2C, MTNAP1, NFU1, IFRD2, HNRNPH1, CLEC4M, ESYT1, LCOR, PART1, PRKN, OR3A2, FERMT1, RAD51C, PDX1, H2BC11, GGA2, GRK3, DUSP3, DPF1, BET1L, H2BC13, GRIK1, MTMR9, H2AZ1, NDUFAF1,
SNPH, ADPRH, NPY2R, MS4A2, NTN3, HNRNPUL1, DLK2, EIF3A, RAB32, TONSL, RBM19, LSM14A, PBRM1, ERLIN2, MAD2L1, KRT84, H2BC15, SIRT5, POLR2J4, CDCA3, TMOD2, LMF2, GAST, NSD2, ZBTB6,
ZMYM4, PCDHGA9, SUZ12, LOC100130331, MARCKS, MCPH1, P2RX7, MED7, DIAPH3, KIN, AKR7A2, ZNF221, AKAP17A, TFPI2, MRPL48, PPP1R3D, IL19, MRM2, ACAT1, LOC100288594, ZKSCAN1, TRRAP, S100A5, CDKN3, FAABTP,
GABPB1-IT1, SMAD6, PLCD1, ADAMTSL2, NPY4R, WDCP, TMEM50A, GFOD3P, EPB41L5, SCAMP4, DMXL1, EID1, SNHG20, CLTC, STX3, CHTOP, SREK1IP1, RGS9, CHD3, VHL, CYP2R1, CYRIB, ASIP, FOXL1, HES2,
ADRA1A, CCDC181, YES1, KRT8, LBX1, GYPE, SLC9A1, MRPL44, PNLIP, LMCD1, NGFR, FOXA1, ZNF460, PCDHA2, PHLDB1, DGKZ, FAM124B, ARHGEF3, CNTNAP3B, FAM174B, JPT2, EIF5A, KLHL35, MEX3D, NDST3
